# Genes Changed In Astrocytes Of HdhQ50 Vs HdhQ20 PMID32681824

Organism: Mus musculus
Source: Enrichr library HDSigDB Mouse 2021
Set type: gene signatures collected for Huntington's disease research
Resource: https://www.hdinhd.org/

Genes (144):
Aim2, Akap11, Akap5, Alg11, Ankrd12, Arc, Arhgap20, Atp1a3, Atp2b1, Atp6v1g2, Azin2, B3galnt1, B4galt3, Cacna1c, Cacnb4, Cadm3, Caly, Camk2b, Cdh6, Cdk5r2, Cdkl5, Celf4, Cers6, Chrna7, Cldn12,
Cnih2, Cntn3, Csmd3, Csrnp2, Cx3cl1, Cyfip2, Dclk1, Dclk3, Dlg2, Dnm1, Dock3, Eef1a2, Egr1, Elovl7, Eml4, Eno2, Extl2, Faim2, Frrs1l, Gad2, Gng3, Gria2, Gria4, Grin1, Grin2b,
Hecw1, Herc1, Hnf1b, Hrh3, Htr2c, Ina, Kcna4, Kif3c, Kif5c, Klc2, Krt222, Ksr2, Lamp5, Lemd3, Lrp1b, Luzp1, Map1b, Map3k13, Map9, Mast3, Meaf6, Mef2d, Meg3, Micu3, mt-Co1,
mt-Cytb, mt-Nd1, mt-Nd4, Mtf2, Mycbp2, Nap1l2, Napb, Necab1, Nexmif, Nr4a1, Nrsn2, Nsf, Pacsin1, Pak3, Pde1b, Pgm2l1, Phf24, Pianp, Ppp3ca, Prkar1b, Prkar2b, Prkcb, Prmt8, Psd3, Ptprn,
Ptprr, Rab3a, Rasgrf1, Rasgrp1, Rbfox1, Rbfox3, Rgs2, Rims1, Rit2, Rn7sk, Rnf112, Rnf227, Rph3a, Rsf1, Ryr2, Scn1a, Sema7a, Senp5, Sez6, Skp2, Slc24a2, Slc2a3, Smim10l2a, Snap25, Snca,
Snhg11, Socs2, Sorl1, Spock3, Stmn2, Stxbp1, Syngr3, Syt1, Syt4, Tafa2, Tmem178b, Tnik, Tpd52, Tppp, Tro, Tspyl4, Ttll7, Ubqln2, Vgf

Study: PMID:32681824
